Organism: Homo sapiens
Source: Enrichr library RummaGEO DrugPerturbations 2025 (part 1 of 2)
Set type: genes differentially expressed after treatment with a drug or compound
Resource: https://rummageo.com/

Up-regulated or higher (1822):
A4GALT, AAMDC, AAMP, AASS, ABAT, ABCA1, ABCA5, ABCC11, ABCC12, ABCC2, ABCC5, ABCD4, ABCG1, ABHD14B, ABHD15, ABHD16A, ABHD17C, ABHD3, ABHD4, ABI1, ABRACL, ABTB1, ACAA2, ACAD8, ACADSB,
ACADVL, ACD, ACKR3, ACOXL, ACSM1, ACSM3, ACSS1, ACTR10, ADAMTS13, ADHFE1, ADI1, ADIPOR1, ADIPOR2, ADIRF, ADPRHL1, ADRA2C, ADSS2, AFAP1L2, AGA, AGGF1, AGPAT1, AGPAT2, AGPS, AHCYL2, AKAP3,
AKR1B10, AKR1C3, AKT3, AKTIP, ALAD, ALCAM, ALDH1A1, ALDH1A3, ALDH2, ALDH3A2, ALPP, ALS2CL, AMACR, AMDHD2, AMIGO2, AMN1, AMOTL1, AMOTL2, AMY2B, ANAPC13, ANKRA2, ANKRD1, ANKRD10, ANKRD13A, ANKRD27,
ANKRD9, ANO2, ANTXR2, ANXA1, ANXA2, ANXA3, ANXA4, ANXA6, AOPEP, AP1M2, AP1S3, AP2A2, AP3S2, AP5Z1, APBB1, APBB2, APLP2, APMAP, APOBR, APOL2, APPL2, ARB2A, ARFIP1, ARHGAP12, ARHGAP6,
ARHGEF37, ARL14, ARL14EP, ARL15, ARL2BP, ARL4A, ARL4D, ARL6IP5, ARL8B, ARLN, ARMC9, ARMCX3, ARMCX6, ARPC3, ARPC5, ARRB1, ARRDC3, ARSD, ARV1, ASAH1, ASB13, ASB8, ASDURF, ASF1A, ATF6,
ATG13, ATG14, ATG4C, ATG5, ATG7, ATG9A, ATOH8, ATOSA, ATOX1, ATP13A2, ATP13A4, ATP1A4, ATP1B3, ATP6AP2, ATP6V0D1, ATP6V0E1, ATP6V1C1, ATP6V1D, ATP6V1E1, ATP6V1G1, ATP6V1H, ATP8A1, ATP8B2, ATXN3, AUH,
B3GALT4, B3GNT8, B4GALNT3, B4GALT6, BAG1, BAG3, BASP1, BBC3, BBS1, BBS4, BCAR3, BCAS1, BCAS2, BCDIN3D, BCKDHB, BCL10, BCL2, BCL2L1, BCL2L13, BDH2, BECN1, BEST1, BET1, BEX4, BFSP1,
BHLHE41, BIRC2, BKGD, BLCAP, BLNK, BLOC1S2, BLVRA, BLZF1, BMERB1, BMF, BMP4, BMPER, BNIPL, BOK, BORCS7, BPIFB1, BPNT1, BRIP1, BRK1, BROX, BSDC1, BTG1, BTG2, BTN3A3, C11orf52,
C11orf68, C14orf119, C14orf132, C17orf58, C19orf25, C1GALT1C1, C1orf116, C1orf21, C1orf216, C1orf56, C1QTNF3, C1QTNF6, C2CD5, C2orf72, C3orf62, C6orf62, C6orf89, C9orf78, C9orf85, CA5B, CAB39, CAB39L, CABLES1, CACFD1, CACNA1C,
CACNG1, CACNG4, CALB2, CALCOCO1, CALCR, CALHM2, CALM1, CAMK1D, CAMK2B, CAMK2N1, CAMLG, CAPN2, CAPN6, CAPZA2, CARD19, CARHSP1, CASTOR2, CAV1, CAV2, CBX6, CBX7, CBY2, CCDC120, CCDC127, CCDC146,
CCDC152, CCDC25, CCDC28A, CCDC50, CCDC85A, CCDC90B, CCDC91, CCNC, CCNDBP1, CCNG2, CCNP, CCPG1, CCR2, CCR3, CD177, CD24, CD44, CD47, CD55, CD59, CD81, CD99, CDC16, CDC37L1, CDC42BPG,
CDC42EP3, CDH11, CDIPT, CDK19, CDK6, CDK7, CDKN2AIP, CDPF1, CELF6, CELSR1, CENPC, CEPT1, CERS4, CETN2, CFAP68, CFAP70, CFDP1, CHMP1B, CHMP4B, CHMP4C, CHMP5, CHPF2, CHPT1, CHST1, CHTF8,
CHURC1, CIRSR, CITED2, CITED4, CLCN7, CLDN3, CLDN4, CLDN8, CLIC4, CLK4, CLN3, CLNS1A, CLPX, CLU, CLUL1, CLYBL, CMTM6, CNDP2, CNIH3, CNNM3, CNOT6L, CNOT8, CNPPD1, COA3, COA5,
COBL, COL28A1, COL7A1, COLEC11, COLEC12, COMMD3, COMMD6, COPS5, COPS7A, COPS8, COQ10B, COQ8A, COX14, COX16, COX6C, COX7A2L, COXFA4, CRBN, CREB3L1, CREBL2, CREBRF, CREG1, CRIM1, CRIPT, CROCC,
CROT, CRTC2, CRY2, CRYL1, CRYM, CRYZ, CSAD, CST1, CST2, CST3, CST4, CSTB, CTDP1, CTDSP2, CTIF, CTR9, CTSA, CTSB, CTSD, CTSF, CTSL, CTSO, CTTN, CUTA, CUTC,
CUX1, CXCL14, CYB561D1, CYB5D2, CYB5R1, CYB5R3, CYBRD1, CYLD, CYP1A1, CYP1A2, CYP2B6, CYP2S1, CYP4B1, CYP4F11, CYP4F12, CYP4F3, CYP4F8, CYRIA, DAB2, DAPK3, DAZAP2, DBI, DCAF11, DCAF6, DCAF8,
DCAKD, DCDC2, DCPH1, DCTN2, DCUN1D1, DCX, DDR1, DDX19B, DEDD2, DEFB132, DEMA1, DENND3, DEPP1, DEPTOR, DERA, DHRS12, DHRS2, DHRS3, DHRS7, DHX40, DIDO1, DIO3, DIRAS2, DKK1, DKK2,
DLC1, DMGDH, DNAJA4, DNAJB2, DNAJB4, DNAJB6, DNAJB9, DNAJC12, DNAJC15, DNAJC5, DNAJC6, DNASE2, DNM3, DNPH1, DOCK11, DPM1, DPY30, DPYD, DQX1, DRAM1, DSTN, DTWD1, DUSP10, DUSP12, DUSP14,
DUSP2, DUSP22, DUSP3, DYNC1I2, DYNLRB1, DYNLRB2, DYRK1B, EAPP, EDC3, EDEM2, EEF1A1, EEIG1, EFCAB14, EFCAB7, EFNA1, EFNB2, EGLN2, EGR1, EHD1, EID1, EID2, EIF2S2, EIF3E, EIF3F, EIF3H,
EIF3L, EIF4A2, EIF4E2, EIF4E3, ELAC1, ELAPOR2, ELMO3, ELP2, EMC3, EMP1, EMP2, ENDOD1, ENPP5, ENTPD1, ENTREP1, ENY2, EPAS1, EPB41L1, EPHA4, EPHA8, EPOR, EPS15, ERBB3, ERCC5, ERG28,
ERLEC1, ERP29, ERP44, ESRRG, ETFBKMT, ETFRF1, ETNK1, EXD2, EXOC1, EXOC4, EXOC6B, EXT1, EXT2, EZH1, EZR, F11R, F3, F8, FAAH2, FAHD1, FAIM, FAM107B, FAM110B, FAM133B, FAM13C,
FAM149B1, FAM177A1, FAM217B, FAM32A, FAM3C, FAM47E-STBD1, FAM53B, FANK1, FARP1, FBXL16, FBXL20, FBXL3, FBXO25, FBXO32, FBXO33, FBXO8, FBXW4, FCGBP, FERMT2, FEZ2, FGD3, FGFR1OP2, FHIP2B, FILIP1L, FKBP4,
FNTA, FOXN1, FOXO1, FOXO4, FPGT, FRA10AC1, FRAT1, FRAT2, FRMD3, FRS2, FSIP1, FSTL1, FSTL4, FTL, FUNDC2, FURIN, FUZ, FXYD3, FYB2, FYN, FYRD1, FYTTD1, G3BP1, GABARAP, GABARAPL1,
GABARAPL2, GADD45B, GALNT1, GALNT10, GALNT11, GATAD1, GBA1, GBP2, GCA, GCC1, GCSH, GET4, GFRA1, GGACT, GLCCI1, GLIS1, GLMP, GLO1, GLRX2, GLUL, GLYAT, GMFB, GMPR2, GNB5, GNG10,
GNPAT, GNPDA1, GNPTG, GNS, GOLGA7, GOLPH3L, GPANK1, GPAT3, GPAT4, GPATCH3, GPC5, GPER1, GPM6B, GPR137B, GPRC5A, GPX2, GRAMD1C, GRB7, GRID1, GRN, GSN, GSTA4, GSTK1, GSTM3, GSTT1,
GTF2B, GTF2E1, GTF2H1, GTF2H5, GTF2IRD2B, GULP1, GUSB, H2AC25, H2AC6, H2BC21, H2BC5, H3-3B, H3C7, H4C15, HACD3, HAGH, HBP1, HCAR1, HDAC11, HDAC5, HEATR5A, HEBP1, HECA, HEG1, HENMT1,
HERPUD1, HERPUD2, HEXA, HEXD, HGSNAT, HIBADH, HINT3, HIVEP3, HLA-DQB2, HLA-DRB1, HLA-E, HLF, HMGCL, HMGCS2, HMGN3, HMGN4, HNMT, HNRNPH2, HOPX, HOXB6, HPS1, HS1BP3, HSD17B11, HSD17B4, HSP90AA1,
HSP90B1, HSPA1A, HSPA1B, HSPA5, HSPB1, HSPB8, HTATIP2, ICA1, ID1, ID2, ID3, ID4, IER3IP1, IFIT2, IFT140, IFT20, IFT25, IGBP1, IGFBP3, IGFBP4, IGFBP5, IGIP, IGSF22, IL17RC, IL17RE,
IL18, IL1R1, IL1RN, IL2RB, ILK, IMMP2L, IMPACT, ING4, INHBB, INPP4B, INPP5K, INSIG2, INSR, INSYN1, IP6K1, IQCN, IRF1, IRF2, IRF2BP2, IRF6, IRS1, IRS2, ISCA1, ISCU, IST1,
ITFG1, ITGB1BP1, ITGB5, ITM2B, ITPK1, ITPKC, IVNS1ABP, JADE3, JAG1, JAK1, JDP2, JOSD2, JUN, JUP, KAT14, KAZN, KBTBD2, KBTBD6, KCNC3, KCNF1, KCNH5, KCNJ13, KCNK13, KCNK15, KCNK5,
KCNN4, KCTD21, KDSR, KHNYN, KIAA0040, KIAA0319L, KIAA0513, KIAA1143, KIAA1191, KIF3C, KIF5C, KIFAP3, KIFC3, KLF5, KLF6, KLHDC2, KLHDC3, KLHL2, KLHL21, KLHL24, KLHL35, KLHL38, KLK10, KLK11, KLK12,
KLK13, KLK5, KLK8, KRCC1, KRT13, KRT15, KRT4, KRT80, L1CAM, LAMTOR1, LAMTOR3, LAMTOR5, LAPTM4A, LAPTM4B, LARP7, LDAH, LDHD, LDLRAD4, LEPROT, LFNG, LGALS3, LGALS8, LIMA1, LIMCH1, LIMK2,
LIN7A, LIN7C, LIPH, LITAF, LLPH, LMBRD1, LMNA, LOC102724023, LOXL4, LRATD1, LRP10, LRPAP1, LRRC2, LRRC32, LRRFIP2, LRRN1, LTA4H, LTBP3, LXN, LY6G6C, LYPD3, LYPLA1, LYPLAL1, LYRM9, LYZ,
LZTFL1, LZTS3, MACROD2, MAFB, MAL2, MAML2, MAN2B1, MANBAL, MANF, MAP1LC3A, MAP1LC3B, MAP3K3, MAP4K3, MAP6D1, MAPK10, MAPK14, MAPKAP1, MAPRE2, MARCHF8, MARVELD3, MAT2B, MATN2, MAX, MBNL2, MBOAT1,
MBOAT2, MBTPS1, MCEE, MCL1, MCRIP1, MDGA1, MEAF6, MECOM, MED18, MED25, MED4, MEF2D, MEGF8, METRNL, METTL18, MFAP1, MFSD1, MGAT4B, MGME1, MGP, MGST1, MGST3, MIGA1, MIMS2, MINDY1,
MINDY3, MISP, MKNK1, MKRN1, MLPH, MMAA, MMP13, MMP24OS, MOAP1, MOB2, MOB3C, MOCS2, MOGAT3, MOSPD1, MPHOSPH6, MPLKIP, MPPED2, MPV17, MREG, MRFAP1L1, MRPL16, MRPL45, MRPL51, MRPS21, MRPS6,
MSRB3, MTERF4, MTFR1L, MTIF3, MTMR10, MTMR14, MTRES1, MTURN, MUL1, MVP, MXD4, MXI1, MYBPC1, MYC, MYCL, MYH14, MYL12A, MYL12B, MYL6, MYLIP, MYZAP, N4BP2L1, NAA20, NAALADL2, NAB2,
NACA, NAGK, NANOS3, NAP1L1, NAPSA, NARS1, NATD1, NBDY, NBR1, NCAM2, NCBP2, NCDN, NCOA4, NDFIP1, NDRG3, NDUFA1, NDUFA5, NDUFAB1, NDUFAF1, NDUFB3, NDUFB5, NDUFC2, NEBL, NECAP2, NECTIN4,
NEDD9, NEK11, NFE2L2, NFKBIA, NHP2, NINJ1, NIPAL2, NIPSNAP3A, NIT2, NKIRAS1, NKX2-3, NME7, NMI, NOP53, NOSTRIN, NPAS1, NPAS2, NPC2, NPEPL1, NPNT, NPR2, NPTN, NPY1R, NPY5R, NR1D2,
NRBF2, NRP1, NSA2, NSMCE2, NT5C2, NT5DC1, NTN1, NUB1, NUCB2, NUDCD3, NUDT10, NUDT2, NUDT4, NUDT9, NUFIP2, NUPR1, NXNL2, NXPH3, OBSL1, OCEL1, OFD1, OLFM1, OMA1, OPHN1, OPN3,
OPTN, ORAI3, ORC4, ORMDL1, ORMDL2, ORMDL3, OS9, OSBPL1A, OSBPL9, OSER1, OSGIN1, OSGIN2, OST4, OSTC, OSTF1, OTUD1, OTUD5, OVOL1, PAFAH1B2, PAIP2, PALLD, PAPLN, PAPSS1, PAPSS2, PARD3B,
PARN, PARP4, PARVA, PATJ, PAWR, PAX9, PBXIP1, PCDH1, PCMTD1, PCMTD2, PCSK1N, PDCD4, PDCL, PDGFA, PDK2, PDK4, PDLIM1, PDXK, PDZK1, PDZRN3, PEA15, PEBP1, PER1, PERP, PET100,
PEX11A, PEX11B, PEX12, PEX2, PEX6, PGAP3, PGBD5, PGCKA1, PGM5, PGR, PGRMC2, PHACTR1, PHC2, PHETA1, PHKB, PI4K2A, PI4K2B, PIEZO2, PIGC, PIGF, PIGP, PIGQ, PIK3C3, PIK3CA, PIK3IP1,
PIN4, PINK1, PISD, PITHD1, PITPNC1, PKIG, PLA2G15, PLAAT3, PLCD3, PLCE1, PLCL1, PLD3, PLEKHB2, PLEKHF1, PLEKHM1, PLGRKT, PLPP6, PLXDC2, PLXNA4, PLXND1, PMEPA1, PNKD, PNMA1, PNPLA2, PNPLA4,
PNPLA8, PNRC1, PODXL, POLD4, POLR2K, POLR3GL, POMGNT1, POMP, PPA1, PPARGC1A, PPFIBP2, PPM1A, PPM1K, PPOX, PPP1CB, PPP1R15A, PPP1R2, PPP1R21, PPP1R3C, PPP2CB, PPP2R2B, PPP2R3A, PPP2R5B, PPT1, PRDX1,
PRDX5, PRICKLE2, PRKAA1, PRKAG1, PRKAG2, PRKAR1B, PRKCZ, PRMT2, PRNP, PRPF38B, PRR15, PRRT1B, PRSS22, PRSS23, PRXL2A, PSCA, PSD4, PSEN1, PSG3, PSG4, PSG5, PSG7, PSG8, PSMD1, PSMF1,
PSORS1C1, PSPC1, PTGR2, PTPN2, PTPN21, PTPN6, PTPRN2, PTPRU, PTTG1IP, PUM2, PUS10, PWWP3B, PXK, PYROXD2, QARS1, QSOX1, R3HCC1L, RAB11A, RAB12, RAB13, RAB17, RAB18, RAB21, RAB22A, RAB25,
RAB27B, RAB29, RAB2A, RAB31, RAB40B, RAB43, RAB5A, RAB5B, RAB6A, RAB7A, RAB9A, RABGAP1L, RADIL, RAI1, RAI2, RALA, RALGDS, RAMAC, RAP1A, RARG, RASA3, RASAL3, RASGRP1, RASL11A, RBL2,
RBM18, RBM24, RBM7, RBM8A, RBP1, RBPMS, RC3H1, RCAN1, RCAN3, RCBTB1, RDH10, REEP1, REEP5, RELL1, REPS1, REPS2, RETREG1, RETREG2, RETREG3, RETSAT, REXO2, RFK, RFTN1, RGS7, RHOB,
RHOBTB3, RHOU, RIDA, RILPL2, RIMKLB, RIMS4, RIN2, RIOK3, RMDN1, RMDN3, RMND1, RMND5A, RNASE1, RNASEH2A, RNASEK, RNF10, RNF103-CHMP3, RNF11, RNF114, RNF128, RNF13, RNF135, RNF14, RNF141, RNF146,
RNF149, RNF170, RNF185, RNF2, RNF20, RNF223, RNF39, RNFT1, RORC, RPF1, RPL13A, RPL15, RPL17-C18orf32, RPL19, RPL22, RPL23, RPL26, RPL3, RPL31, RPL34, RPL36A, RPL37, RPL4, RPL6, RPL7,
RPLP1, RPS12, RPS13, RPS23, RPS24, RPS25, RPS27L, RPS3, RPS4X, RPS6KA2, RPS6KA5, RRAGA, RRAGB, RRAGC, RRAS, RSAD1, RSL24D1, RSRC2, RSU1, RTF2, RTL8C, RTN3, RTN4, RTRAF, RWDD1,
RWDD2A, RXRA, S100A10, S100A11, S100A13, S100A6, SAMD13, SAMD4A, SAMTOR, SAP18, SAP30L, SAR1A, SAR1B, SARAF, SARM1, SBDS, SC5D, SCARA3, SCCPDH, SCGB1D2, SCGB2A2, SCGN, SCIN, SCNN1B, SCNN1G,
SCOC, SCPEP1, SCYL3, SDC1, SDC2, SDC3, SDC4, SDCBP, SDCCAG8, SDF2, SDR16C5, SEC11A, SEC14L2, SEC62, SELENBP1, SELENOF, SELENOP, SELENOS, SELENOT, SEMA3B, SEMA6C, SENP8, SEPHS2, SEPSECS, SERGEF,
SERINC1, SERINC3, SERPINA3, SERTAD1, SESN2, SESN3, SESTD1, SEZ6L2, SF3B6, SFTPA2, SFXN3, SGK3, SGMS1, SH2D3A, SH3BGRL, SH3BGRL2, SH3BP5, SH3BP5L, SH3GLB1, SH3YL1, SHC2, SHISA2, SIAE, SIAH1, SIDT2,
SIGLEC15, SIN3B, SKIC8, SKIL, SKP1, SLC16A2, SLC19A2, SLC20A1, SLC24A3, SLC25A16, SLC25A17, SLC25A24, SLC25A25, SLC25A26, SLC25A30, SLC25A4, SLC25A46, SLC27A4, SLC29A1, SLC29A3, SLC2A1, SLC2A10, SLC2A12, SLC35A1, SLC35B2,
SLC35D2, SLC35F5, SLC35F6, SLC35H1, SLC38A1, SLC38A2, SLC38A3, SLC38A7, SLC39A1, SLC39A10, SLC39A11, SLC39A13, SLC40A1, SLC41A3, SLC44A1, SLC4A11, SLC52A3, SLC66A3, SLC6A9, SLC7A8, SLC9B2, SLIT3, SLU7, SMAD4, SMAD7,
SMAD9, SMAGP, SMARCE1, SMIM10L1, SMIM11, SMIM14, SMIM15, SMIM19, SMIM30, SMPDL3A, SNAP23, SNED1, SNIP1, SNRNP35, SNRNP70, SNRPB2, SNU13, SNX1, SNX10, SNX18, SNX2, SNX25, SNX29, SNX3, SNX33,
SNX7, SNX8, SOCS2, SOD1, SORBS2, SOWAHB, SOWAHC, SP100, SP8, SPAST, SPATA20, SPATA7, SPCS1, SPCS3, SPECC1, SPINT1, SPNS1, SPOP, SPRYD3, SPRYD4, SPSB1, SPSB3, SPTB, SPTLC3, SPTSSA,
SPTSSB, SQSTM1, SRI, SRP14, SRPK2, SRSF6, ST13, ST3GAL5, STARD13, STARD5, STAT2, STC2, STEAP3, STEEP1, STK16, STK38, STK38L, STK4, STK40, STMP1, STOM, STON1, STOX1, STX12, STX18,
STX3, STX4, STX5, STX7, STXBP3, SUGT1, SULF2, SUMF1, SUMF2, SUMO1, SUPT4H1, SUSD2, SUSD3, SVIL, SVOPL, SWAP70, SYAP1, SYCP2, SYDE1, SYF2, SYMPK, SYNDIG1, SYNGR1, SYNPO, SYNPO2L,
SYT7, SYTL4, SYTL5, TACC1, TACR1, TACSTD2, TAF13, TAF1C, TALDO1, TANGO2, TANK, TAOK3, TATDN1, TAX1BP1, TAX1BP3, TBC1D13, TBC1D15, TBC1D17, TBC1D22A, TBC1D9, TBCK, TBPL1, TCAF1, TCAP, TCEA2,
TCEAL1, TCEAL4, TCEAL6, TCEAL8, TCEANC, TCN1, TCTA, TDP2, TENM2, TENT5B, TESK2, TEX14, TEX264, TFAP2C, TFF1, TFF3, TGFBI, TGFBR1, TGFBR2, TGFBR3, TGIF1, THAP2, THBS1, THBS3, THEM6,
THSD4, THUMPD1, TIGD6, TIMMDC1, TIMP3, TINCR, TIPARP, TKFC, TM2D1, TM2D3, TM7SF2, TM9SF2, TM9SF3, TMA16, TMBIM1, TMBIM4, TMC4, TMCC1, TMEM106B, TMEM115, TMEM116, TMEM127, TMEM150A, TMEM164, TMEM167A,
TMEM178A, TMEM184B, TMEM208, TMEM219, TMEM230, TMEM242, TMEM243, TMEM254, TMEM260, TMEM267, TMEM41B, TMEM43, TMEM50A, TMEM50B, TMEM51, TMEM59, TMEM63B, TMEM64, TMEM86A, TMEM9B, TMOD2, TMPRSS3, TMPRSS4, TMSB4X, TMT1A,
TMUB2, TNFAIP1, TNFRSF11B, TNFSF10, TNFSF15, TNIP1, TOLLIP, TOM1, TOM1L2, TOMM20, TOMM7, TOR1AIP1, TOR1AIP2, TP53I13, TP53INP1, TPM1, TPM4, TPPP, TPRG1L, TPT1, TRADD, TRAFD1, TRAK1, TRAK2, TRAM1,
TRAPPC3, TRAPPC6A, TRIM13, TRIM2, TRIM23, TRIM29, TRIM8, TRIQK, TRMO, TRPA1, TRPC4AP, TSC22D3, TSG101, TSKU, TSNARE1, TSPAN12, TSPAN5, TSPYL4, TSTD1, TTC1, TTC23, TTC33, TTC39C, TUBA1A, TUFT1,
TWIST1, TWSG1, TXN2, TXNDC16, TXNIP, TXNRD3, TYRO3, UBALD2, UBC, UBE2A, UBE2B, UBE2D1, UBE2D3, UBE2D4, UBE2E2, UBE2H, UBE2J1, UBE2Q2, UBE2W, UBL3, UBLCP1, UBXN6, UCK1, UFC1, UFM1,
UGCG, UGT2B15, ULK1, UNC45A, UQCC1, UQCRB, URGCP, URI1, USP12, USP20, USP25, USP40, UST, UTP3, VAC14, VAMP3, VAMP7, VAMP8, VAT1, VCF2, VEGFB, VEPH1, VGLL4, VIM, VKORC1L1,
VPS26A, VPS28, VPS39, VPS41, VPS4B, VPS50, VPS51, VSIG2, VSTM2L, VTA1, VTN, WASHC2A, WASHC2C, WASHC3, WASHC5, WASL, WBP1L, WBP2, WDR19, WDR45, WDR5B, WDR70, WDR81, WDSUB1, WDTC1,
WHRN, WIPI2, WNT11, WNT4, WWC1, WWOX, WWP1, WWTR1, XPC, XYLT2, YBEY, YIPF3, YIPF4, YIPF5, YKT6, YPEL1, YPEL2, YPEL3, YPEL5, YWHAB, ZACN, ZBTB1, ZBTB25, ZC3H10, ZCRB1

Set: GSE158969 1 V 0 TRASTUZUMAB HUMAN
Study: GSE158969
